BRD-K60760984
Homo sapiens, Harmonizome dataset LINCS L1000 CMAP Chemical Perturbation Consensus Signatures

Set type: small molecule perturbation
Association: gene-small molecule associations by differential expression of gene following small molecule perturbation
Measurement: gene expression by L1000 assay

Increased expression (8):
- DRD2 (dopamine receptor D2)
- STAT4 (signal transducer and activator of transcription 4)
- CD160 (CD160 molecule)
- CCNL2 (cyclin L2)
- CHMP4A (charged multivesicular body protein 4A)
- GSTZ1 (glutathione S-transferase zeta 1)
- ARMCX4 (armadillo repeat containing X-linked 4)
- TRIM2 (tripartite motif containing 2)

Decreased expression (11):
CNDP2, ACD, TCFL5, APBB2, EEF1A1, ZNF467, FBLN2, PRKACG, NUP62, TNIP1, ZBTB16
